Organism: Homo sapiens
Source: CM4AI KOLF21J CRISPRi Gene Perturbation Atlas, Harmonizome

Up-regulated genes (512):
AADACL3, ABCB11, ABCD1, ABITRAM, ACSBG1, ADAM32, ADAM7, ADAMTS16, ADCK2, ADGRA2, ADGRD1, ADRA1A, ADRA1D, AFAP1, AGR2, AHNAK, AHRR, AKAP8, AKR1C3, AKR1D1, AKR1E2, ALPK1, ALS2CL, AMACR, AMDHD2,
AMN, ANKRD63, APBA1, APEX1, APOM, ARAP2, ARFRP1, ARHGAP27, ARHGDIG, ARHGEF28, ASAP1, ASB6, ASCC1, ASNS, ATP2B2, ATP6V0A4, ATP7A, ATPSCKMT, B3GALT9, B3GNT9, BAALC, BAHCC1, BARX1, BCDIN3D, BCL2L2,
BIN3, BIVM, BRINP3, BSX, BTN3A1, BUB3, C14orf39, C17orf107, C19orf18, C19orf84, C2CD4C, C2CD4D, CA10, CA4, CA9, CABLES2, CALCOCO1, CATSPERQ, CBARP, CBFA2T3, CBR3, CCDC13, CCDC159, CCDC196, CCDC7,
CCER2, CCND1, CD163L1, CD200, CD247, CD96, CDC16, CDH26, CDK12, CEP170, CES3, CFAP144, CFAP299, CFAP57, CHD5, CHRNB2, CHRNB4, CHST7, CISH, CITED1, CLGN, CMKLR2, CNIH2, CNTN3, COL4A1,
CORT, CP, CR2, CRYBB1, CRYL1, CSNK2A3, CUEDC1, CUX2, CYGB, CYP4V2, CYSRT1, CYYR1, DCAKD, DCDC1, DCUN1D2, DDI2, DEF6, DENND1C, DEPDC7, DGAT2, DGKQ, DNAAF11, DNAH1, DNAI1, DPF1,
DTX4, DUSP28, DUSP29, DYDC2, E2F3, ECE2, EFCAB6, EGFL8, EIF3M, EML5, EMP3, ENHO, ENPP3, ENTPD3, ERMARD, EVC, EXD1, EXOC7, EXOC8, F12, F7, F8, FAM24B, FAM76A, FANCD2,
FBN2, FBXO4, FBXW11, FBXW4, FBXW7, FKBP7, FLT3LG, FOLR3, FRAT1, FRMD3, FRMD4A, GAK, GEM, GIPR, GIT2, GJB7, GNL3L, GOLGA6C, GOLGA6L10, GOLGA8R, GORASP1, GPKOW, GPR162, GRB10, GRHL1,
GRHL3, GSAP, GUCA1B, GYG1, GYPE, H2BC21, H2BC9, HAVCR2, HFE, HGF, HHEX, HIP1R, HLA-DRA, HPD, HSD17B8, HSPA4, HTR1B, IMPA1, INO80B, INSL6, IRF7, IRF9, ITGA5, JAK3, JAKMIP3,
KBTBD11, KCNA2, KCNA3, KCNE3, KCNH1, KCNK17, KCTD17, KHDC1, KIF6, KIFAP3, KIRREL2, KITLG, KLF8, KLHDC9, KLHL14, KLHL27, KLK8, KRABD2, KRABD3, KRT222, KRT7, LAD1, LAMB2, LAT2, LBP,
LDAH, LDB2, LILRB3, LIMS2, LIN7B, LOC124903233, LOXHD1, LPA, LRRC4C, LRRN2, LY75, LYRM7, MAFA, MAGEE1, MAML1, MANEAL, MANSC4, MAP6, MAPK13, MAPRE3, MAT1A, MBD3, MBNL2, MED1, MEIOC,
MEIOSIN, MEPCE, MFAP3, MFSD1, MINAR2, MINDY4, MLIP, MMP14, MMRN2, MNS1, MPZL2, MPZL3, MROH5, MRPL32, MRPS18B, MS4A5, MSC, MTHFSD, MTLN, MTX2, MUL1, MX2, MYH7B, MYL3, MYO3B,
NAGS, NBEAL2, NBPF19, NEK10, NEK11, NHSL2, NLRP1, NLRP2, NMNAT2, NODAL, NOSTRIN, NPM2, NPR1, NRXN1, NSL1, NUP62CL, NXPH3, OR14A16, OR2A14, OR2A5, OR3A2, OR5B12, OSCP1, OTUB2, OTX1,
OXTR, P2RX3, P2RX5, P2RY11, P2RY12, PAK3, PATJ, PBDC1, PCDH19, PCDHA11, PCDHB16, PCDHGA8, PCED1B, PDE6B, PEBP4, PELI1, PELO, PEX13, PFKFB1, PGM5, PHACTR4, PI15, PIK3R5, PLA2R1, PLEKHG2,
PLK3, PLK5, PLLP, PLSCR2, PNLIPRP2, PNMA8A, PODNL1, POLE, POLQ, POM121, POU3F4, POU5F2, POU6F1, PPP1R17, PPP1R1B, PPP1R36, PPP1R3C, PPP1R9A, PPP2R5D, PPP4R2, PPT2, PRDM7, PRIM1, PRMT2IP, PROK2,
PRSS27, PSTPIP1, PTK2B, PTPRE, PTPRK, PYGL, RABGGTA, RAD21L1, RAMP3, RASAL1, RASSF9, RBM18, RBPMS2, RDH5, RFPL2, RHBDL1, RHOU, RHOV, RILP, RNASE1, RNF208, RPH3AL, RPP25L, RSPH10B2, RSPH9,
RTL4, RTN4IP1, RUFY4, RUMY2, RYK, SAPCD1, SARDH, SAYSD1, SCARB2, SCUBE1, SDR42E1, SELP, SEMA3B, SGCZ, SHANK1, SHISA4, SHROOM1, SIMC1, SIRT2, SLC13A5, SLC1A2, SLC24A1, SLC25A44, SLC26A3, SLC2A11,
SLC2A6, SLC34A2, SLC35A2, SLC39A7, SLC43A3, SLC44A4, SLC7A10, SLC8A1, SLCO1A2, SLITRK4, SMAD9, SMCR8, SMIM10L1, SMOX, SNAI3, SNAP91, SOAT1, SPACDR, SPAG1, SPAG17, SPATA24, SPATA7, SPDYE12, SPDYE17, SPIB,
SPIN1, SPIN3, SPMIP2, SPNS2, SPON1, SSR4, STAT1, STEAP1, STPG4, SUSD2, SYCP1, SYT4, SYT6, TAF9B, TCF7L2, TEKT2, TEKT5, TEX30, TEX38, TGFB3, THBS3, THSD1, TIFA, TM6SF1, TMC3,
TMEM150B, TMEM184C, TMEM186, TMEM225B, TMEM269, TMEM62, TMOD1, TMPRSS11D, TNC, TNFRSF1B, TNFRSF25, TNMD, TNNI1, TOGARAM2, TPCN2, TPGS1, TRAF1, TRIB2, TRIL, TRIM21, TRIM52, TRIM58, TRIM7, TRPM2, TUBA8,
UBR1, UBXN11, USP18, UTRN, VN1R1, VPS9D1, VSTM2B, VSTM4, VWA3A, WASF2, WDPCP, WDR81, WSCD1, YAF2, ZC3H10, ZCCHC18, ZFP37, ZFP64, ZFR, ZMAT5, ZNF18, ZNF214, ZNF22, ZNF221, ZNF26,
ZNF492, ZNF518A, ZNF577, ZNF583, ZNF584, ZNF658, ZNF665, ZNF726, ZNF732, ZNF77, ZNF99, ZSWIM1

Silenced gene: GRPEL1
